Gene list: CPC006 HT29 6H-fk506-22.2
Species: Homo sapiens
Database: Enrichr library LINCS L1000 Chem Pert
Set type: genes differentially expressed after treatment with a drug or compound
Resource: https://clue.io/

Up-regulated or higher (24):
- CCDC144A (coiled-coil domain containing 144A)
- ASRGL1 (asparaginase and isoaspartyl peptidase 1)
- MNAT1 (MNAT1 component of CDK activating kinase)
- NOTCH1 (notch receptor 1)
- MELK (maternal embryonic leucine zipper kinase)
- C5 (complement C5)
- CCL25 (C-C motif chemokine ligand 25)
- STX1A (syntaxin 1A)
- DSG2 (desmoglein 2)
- UTP25 (UTP25 small subunit processome component)
- GYG2 (glycogenin 2)
- ADH5 (alcohol dehydrogenase 5 (class III), chi polypeptide)
- ITGB6 (integrin subunit beta 6)
- CDH3 (cadherin 3)
- CPNE6 (copine 6)
- CASP10 (caspase 10)
- BAZ2A (bromodomain adjacent to zinc finger domain 2A)
- ADCY9 (adenylate cyclase 9)
- BATF (basic leucine zipper ATF-like transcription factor)
- ZNF821 (zinc finger protein 821)
- CBLL1 (Cbl proto-oncogene like 1)
- EPN2 (epsin 2)
- JUN (Jun proto-oncogene, AP-1 transcription factor subunit)
- BTF3P11 (basic transcription factor 3 pseudogene 11)

Down-regulated or lower (8):
- ACOX1 (acyl-CoA oxidase 1)
- APOE (apolipoprotein E)
- APOOL (apolipoprotein O like)
- ARIH1 (ariadne RBR E3 ubiquitin protein ligase 1)
- ATXN2L (ataxin 2 like)
- CCDC33 (coiled-coil domain containing 33)
- DYRK2 (dual specificity tyrosine phosphorylation regulated kinase 2)
- NALF2 (NALCN channel auxiliary factor 2)
